Gene set: Cyclosporin A_NCI-H661
Species: Homo sapiens
Database: Harmonizome dataset Tahoe Therapeutics Tahoe 100M Perturbation Atlas
Description: Cyclosporin A perturbation in NCI-H661 cell line (Tahoe Therapeutics)
Set type: drug perturbation
Association: gene-drug perturbation associations by differential expression of gene following drug perturbation
Measurement: gene expression by RNA-seq

Increased expression (100):
- ZNF292 (zinc finger protein 292)
- MYH9 (myosin heavy chain 9)
- DST (dystonin)
- KMT2C (lysine methyltransferase 2C)
- EEF2 (eukaryotic translation elongation factor 2)
- HDAC9 (histone deacetylase 9)
- SUPT5H (SPT5 homolog, DSIF elongation factor subunit)
- PABPC1 (poly(A) binding protein cytoplasmic 1)
- SPAG9 (sperm associated antigen 9)
- MYO10 (myosin X)
- APP (amyloid beta precursor protein)
- IMMP2L (inner mitochondrial membrane peptidase subunit 2)
- MB21D2 (Mab-21 domain containing 2)
- FBXO11 (F-box protein 11)
- SF3B1 (splicing factor 3b subunit 1)
- FNDC3B (fibronectin type III domain containing 3B)
- TBC1D12 (TBC1 domain family member 12)
- WDR43 (WD repeat domain 43)
- RBM20 (RNA binding motif protein 20)
- MKLN1 (muskelin 1)
- TRIO (trio Rho guanine nucleotide exchange factor)
- QKI (QKI, KH domain containing RNA binding)
- NFKBIA (NFKB inhibitor alpha)
- NCKAP1 (NCK associated protein 1)
- PDIA6 (protein disulfide isomerase family A member 6)
- RPL3 (ribosomal protein L3)
- KMT2E (lysine methyltransferase 2E (inactive))
- FUS (FUS DNA/RNA binding protein)
- CFL2 (cofilin 2)
- MACF1 (microtubule actin crosslinking factor 1)
- KDM3A (lysine demethylase 3A)
- CTNNA2 (catenin alpha 2)
- STAT3 (signal transducer and activator of transcription 3)
- NONO (non-POU domain containing octamer binding)
- SET (SET nuclear proto-oncogene)
- MED13L (mediator complex subunit 13L)
- LAMC1 (laminin subunit gamma 1)
- PICALM (phosphatidylinositol binding clathrin assembly protein)
- YAP1 (Yes1 associated transcriptional regulator)
- NCOR2 (nuclear receptor corepressor 2)
- IGF2BP3 (insulin like growth factor 2 mRNA binding protein 3)
- ENAH (ENAH actin regulator)
- VAPA (VAMP associated protein A)
- ITGAV (integrin subunit alpha V)
- SPTBN1 (spectrin beta, non-erythrocytic 1)
- VPS72 (vacuolar protein sorting 72 homolog)
- MAP4K4 (mitogen-activated protein kinase kinase kinase kinase 4)
- ZFAND3 (zinc finger AN1-type containing 3)
- HNRNPDL (heterogeneous nuclear ribonucleoprotein D like)
- HSPA9 (heat shock protein family A (Hsp70) member 9)
- VMP1 (vacuole membrane protein 1)
- ELF2 (E74 like ETS transcription factor 2)
- RAB7A (RAB7A, member RAS oncogene family)
- NFAT5 (nuclear factor of activated T cells 5)
- ANXA5 (annexin A5)
- EEF1A1 (eukaryotic translation elongation factor 1 alpha 1)
- TPM3 (tropomyosin 3)
- APLP2 (amyloid beta precursor like protein 2)
- DNAJC5 (DnaJ heat shock protein family (Hsp40) member C5)
- CAMKMT (calmodulin-lysine N-methyltransferase)
- MYH10 (myosin heavy chain 10)
- GAB2 (GRB2 associated binding protein 2)
- HNRNPA1 (heterogeneous nuclear ribonucleoprotein A1)
- ADGRV1 (adhesion G protein-coupled receptor V1)
- SUB1 (SUB1 regulator of transcription)
- SIK3 (SIK family kinase 3)
- HNRNPD (heterogeneous nuclear ribonucleoprotein D)
- ZEB2 (zinc finger E-box binding homeobox 2)
- SRP54 (signal recognition particle 54)
- VEGFA (vascular endothelial growth factor A)
- SYT1 (synaptotagmin 1)
- RERE (arginine-glutamic acid dipeptide repeats)
- PNN (pinin, desmosome associated protein)
- FEM1C (fem-1 homolog C)
- HNRNPH3 (heterogeneous nuclear ribonucleoprotein H3)
- BHLHE40 (basic helix-loop-helix family member e40)
- PPM1B (protein phosphatase, Mg2+/Mn2+ dependent 1B)
- RBM33 (RNA binding motif protein 33)
- KTN1 (kinectin 1)
- CALR (calreticulin)
- LUC7L3 (LUC7 like 3 pre-mRNA splicing factor)
- KIF1B (kinesin family member 1B)
- ANKRD33B (ankyrin repeat domain 33B)
- TSC22D2 (TSC22 domain family member 2)
- DLX2 (distal-less homeobox 2)
- H1-0 (H1.0 linker histone)
- SMURF2 (SMAD specific E3 ubiquitin protein ligase 2)
- PGAP1 (post-GPI attachment to proteins inositol deacylase 1)
- DCTN1 (dynactin subunit 1)
- IGF2BP2 (insulin like growth factor 2 mRNA binding protein 2)
- HNRNPL (heterogeneous nuclear ribonucleoprotein L)
- SEMA3E (semaphorin 3E)
- ACSL3 (acyl-CoA synthetase long chain family member 3)
- PTP4A2 (protein tyrosine phosphatase 4A2)
- ITSN1 (intersectin 1)
- MSN (moesin)
- RAPH1 (Ras association (RalGDS/AF-6) and pleckstrin homology domains 1)
- AFAP1 (actin filament associated protein 1)
- CNOT1 (CCR4-NOT transcription complex subunit 1)
- WDR62 (WD repeat domain 62)

Decreased expression (100):
- VIM (vimentin)
- HSPA5 (heat shock protein family A (Hsp70) member 5)
- CDH10 (cadherin 10)
- HSP90AA1 (heat shock protein 90 alpha family class A member 1)
- PCDH9 (protocadherin 9)
- CDH6 (cadherin 6)
- GAPDH (glyceraldehyde-3-phosphate dehydrogenase)
- COL11A1 (collagen type XI alpha 1 chain)
- RBMS3 (RNA binding motif single stranded interacting protein 3)
- ERBB4 (erb-b2 receptor tyrosine kinase 4)
- NUCKS1 (nuclear casein kinase and cyclin dependent kinase substrate 1)
- RPLP1 (ribosomal protein lateral stalk subunit P1)
- GPC3 (glypican 3)
- TMSB10 (thymosin beta 10)
- PEG10 (paternally expressed 10)
- PCLO (piccolo presynaptic cytomatrix protein)
- GNAS (GNAS complex locus)
- MEIS2 (Meis homeobox 2)
- RPS16 (ribosomal protein S16)
- ACTG1 (actin gamma 1)
- HSP90AB1 (heat shock protein 90 alpha family class B member 1)
- MARCKS (myristoylated alanine rich protein kinase C substrate)
- MYL12B (myosin light chain 12B)
- CADM2 (cell adhesion molecule 2)
- DEK (DEK proto-oncogene)
- HSPD1 (heat shock protein family D (Hsp60) member 1)
- YWHAZ (tyrosine 3-monooxygenase/tryptophan 5-monooxygenase activation protein zeta)
- RPS6 (ribosomal protein S6)
- CENPF (centromere protein F)
- MKI67 (marker of proliferation Ki-67)
- COL3A1 (collagen type III alpha 1 chain)
- RPS8 (ribosomal protein S8)
- IRF2BP2 (interferon regulatory factor 2 binding protein 2)
- CDH19 (cadherin 19)
- RPS24 (ribosomal protein S24)
- DPYD (dihydropyrimidine dehydrogenase)
- RPL11 (ribosomal protein L11)
- RBM25 (RNA binding motif protein 25)
- PBX3 (PBX homeobox 3)
- HMGB1 (high mobility group box 1)
- METAP2 (methionyl aminopeptidase 2)
- RPS19 (ribosomal protein S19)
- FTL (ferritin light chain)
- RPL19 (ribosomal protein L19)
- PRDX1 (peroxiredoxin 1)
- MRPS30 (mitochondrial ribosomal protein S30)
- LOC102724023 (glutamine amidotransferase class 1 domain containing 3B)
- CNRIP1 (cannabinoid receptor interacting protein 1)
- PTMA (prothymosin alpha)
- TRPS1 (transcriptional repressor GATA binding 1)
- TOP2A (DNA topoisomerase II alpha)
- SMCHD1 (structural maintenance of chromosomes flexible hinge domain containing 1)
- MTDH (metadherin)
- FOXP2 (forkhead box P2)
- CAVIN1 (caveolae associated protein 1)
- PRKD1 (protein kinase D1)
- BTBD3 (BTB domain containing 3)
- GOLGA4 (golgin A4)
- COL1A2 (collagen type I alpha 2 chain)
- TPT1 (tumor protein, translationally-controlled 1)
- NIPBL (NIPBL cohesin loading factor)
- HCN1 (hyperpolarization activated cyclic nucleotide gated potassium channel 1)
- TUT4 (terminal uridylyl transferase 4)
- WASF2 (WASP family member 2)
- HSPB1 (heat shock protein family B (small) member 1)
- RSL1D1 (ribosomal L1 domain containing 1)
- NCOR1 (nuclear receptor corepressor 1)
- RPL12 (ribosomal protein L12)
- ACBD3 (acyl-CoA binding domain containing 3)
- ZFR (zinc finger RNA binding protein)
- RTN3 (reticulon 3)
- RFPL4B (ret finger protein like 4B)
- SLC30A8 (solute carrier family 30 member 8)
- ROBO1 (roundabout guidance receptor 1)
- SNX6 (sorting nexin 6)
- KNL1 (kinetochore scaffold 1)
- PTGES3 (prostaglandin E synthase 3)
- ZC3H13 (zinc finger CCCH-type containing 13)
- NOP58 (NOP58 ribonucleoprotein)
- PIBF1 (progesterone immunomodulatory binding factor 1)
- CSE1L (chromosome segregation 1 like)
- UBB (ubiquitin B)
- ARHGAP15 (Rho GTPase activating protein 15)
- NDRG1 (N-myc downstream regulated 1)
- ASH1L (ASH1 like histone lysine methyltransferase)
- ID1 (inhibitor of DNA binding 1)
- TPR (translocated promoter region, nuclear basket protein)
- RPS21 (ribosomal protein S21)
- RPS2 (ribosomal protein S2)
- RPL8 (ribosomal protein L8)
- GPATCH8 (G-patch domain containing 8)
- CDK12 (cyclin dependent kinase 12)
- HS3ST5 (heparan sulfate-glucosamine 3-sulfotransferase 5)
- LIN28B (lin-28 RNA binding posttranscriptional regulator B)
- CAPNS1 (calpain small subunit 1)
- SEMA3D (semaphorin 3D)
- SF3B2 (splicing factor 3b subunit 2)
- PAFAH1B1 (platelet activating factor acetylhydrolase 1b regulatory subunit 1)
- BSG (basigin (Ok blood group))
- SSH2 (slingshot protein phosphatase 2)
